# Up-regulated Genes In Striatum Of 6 Mon HD Q140 Mice Vs Q20 GSE78274

Organism: Mus musculus
Source: Enrichr library HDSigDB Mouse 2021
Set type: gene signatures collected for Huntington's disease research
Resource: https://www.hdinhd.org/

Genes (860):
Poglut3, Clasp1, Dus2, Lrp3, Pnpla3, Armcx4, Nudt6, Ccdc177, Shc1, Mfsd11, Zfp64, Qrsl1, Nell2, Zfhx3, Pfkfb4, Telo2, Onecut1, Thpo, Shroom1, Abhd14b, Rmi1, Osbpl5, Vill, Dhx37, Ddc,
Npepl1, Dcaf5, Exd2, Syne3, Mdp1, P4htm, Shmt2, Tsnax, Phf2, Slc18b1, Slc7a6, Elavl3, Klhdc7b, Hspa13, Tlcd3b, Gtpbp8, Bnip2, Robo1, Phlpp2, Ighmbp2, Flvcr1, Plxnb3, Huwe1, Cenpb, Limk2,
Fibin, Npr2, Relb, Fbxo7, Slc16a14, Tmem245, Trim26, Casq1, Zgrf1, Atat1, Abca2, Gng3, Stum, Hacl2, Adprh, Sp100, Rfx5, Iglon5, Gnpda1, Ercc2, Rnf208, Smim20, Rmnd1, Nup93, Ptgs1,
Tcp11l1, Tbkbp1, Cers4, Ankfy1, Abcb8, Dna2, Gspt2, Ralgapa1, Gprasp1, Ptgs2, Ogt, Pygo1, Dhcr7, Trnau1ap, Sord, Matn2, Ppp1r3f, Micu2, Zcchc2, Mtcl2, Cdan1, Hipk2, Clcn4, Slc27a2, Rnf25,
Dclre1a, Prr12, Taf15, Nucb1, Erlec1, Dgat1, Trappc1, Polr2a, Tmem117, Eif4g3, Rest, Itgad, Pnpla6, Guf1, B4galt7, Hnrnpl, Clcn7, Gstm4, Col11a1, Tia1, Kansl1, Lrig3, Amer1, Cds2, Trim39,
Abcb10, Hlcs, Tmem43, Pik3cg, Tmem144, Flot1, Samd14, Rtl8a, Fahd2a, Commd7, Accs, Slitrk3, Abcb4, Slc39a13, Uba1, Syp, Tceal5, Pola2, Pcdhb3, Nphp3, Tmlhe, Rag1, Parpbp, Pcdh19, Plppr2,
Gpx1, Slc25a38, Brd3, Shld2, Slc19a1, Gale, Bcl11a, Atcay, Tcp11l2, Chdh, Rnf43, Tmprss5, Dclre1c, Hsd17b7, Xrcc3, Aldh1b1, Htr2c, Bche, Cblb, Tmem62, B3gat1, Plpp1, Foxp4, Scaper, Adamts6,
Nfatc3, Ssh1, Cep164, Garnl3, Metap2, Prkn, Cntn6, Lrrn1, Pcdh11x, Vps8, Adgrl2, Ndrg3, Samhd1, Cntrl, Tsc22d2, Rbm45, Ece2, Rbm3, Pcdhb4, Snrnp70, Marveld1, Jtb, Atxn7l1, Atp10b, Rhbdd3,
Cbx4, Neo1, Nelfb, Cacng7, Sirt2, Rhobtb3, Rftn1, Prkab2, Begain, Ids, Tmem42, Pcdh20, Mapda, Cyp4x1, Apod, Lrp1, Lipe, Trappc14, Mapk8ip2, Mark4, Slc22a15, Plk4, Apbb1ip, Ap3s2, Cfap410,
Pcdhb20, Galk1, Il17rb, Rab34, Pcnp, Tmem178b, Dcp1a, Tbl3, Xpot, Slc4a7, Rpia, Top3a, Sat2, Mri1, Acaca, Slc45a3, Nfkb2, Dsp, Insyn2b, Usp40, Ccdc87, Slc16a11, Qsox2, Usp11, Msrb2,
Asl, Faim2, Edem1, Nfya, Lpcat2, Klhl5, Mrs2, Frs2, Gsto1, Ctsz, Trim7, Klhl42, Alg2, Gprasp2, Pomt1, Dvl3, Rmc1, Pccb, Tvp23a, Gstcd, Zkscan2, Psat1, Rdh12, Snx21, Eda2r,
Baz2a, Ccdc39, Pvt1, Tdrd6, Aim2, Meg3, Spr, B4galnt4, Lekr1, Cdk12, Prmt3, Acy3, Ppox, Lrrc8d, Krt12, Tmc3, Ggcx, Smim10l2a, Prkcq, Anxa9, Ube2l3, Dscaml1, Abcc3, Gpr45, Scg5,
Atp6ap1l, Fah, Utp20, Fam193a, Tmc6, Arfgef2, Spaca6, Omg, Ankrd45, Nyap1, Chuk, Enpp6, Jam3, Fbn1, Psen2, Kcnh6, Gab2, Shank2, Coro1c, Lamc2, Galnt4, Gpr161, Cep97, Sos1, Acp2,
Pcdh15, Mettl27, Nacad, Nfxl1, Asap3, Rgs13, Cnnm3, Hook2, Scml2, Os9, F8, Fech, Cldn14, Rps6, Timm22, Cd74, Sumf2, Ddx39b, Rmp64, Tceal3, Ano10, Trappc9, Nova1, Fer1l5, Hdac7,
Lmln, Pnkd, Plscr3, Slc34a3, Ltbp3, Tyk2, Pabpn1, Spats1, Slc35e4, Strada, Stk36, Exph5, Rfc2, Pde3b, Map3k15, Tatdn3, Cxxc4, Chd3, Srcap, Prob1, S100b, Wt1, Elf1, Eif2ak4, Lca5,
Kctd18, Lrsam1, Stx16, Tpbg, Psme1, Flnc, Mdm4, Ifngr2, Pcyt1b, Tmem268, Mgarp, Pcdhb17, Rft1, Runx2, Blm, Usp22, Panx2, Atp6v0a1, Gpr85, Tcf12, Apmap, Rsrp1, Polr1a, Carmil3, Scn9a,
Myl6b, Ddx5, Folh1, Firre, Mta3, Rel, Pcdh10, Wsb1, Map7d1, Mob3b, Trim24, Pdss1, Slc36a4, Tmem80, Rtn4ip1, Fam229b, Dennd6b, Ddr1, Mboat2, Zmat1, Tmub1, Ptprh, Trim68, Atad5, Nr3c2,
Nagk, Bahcc1, Ift52, Fam53a, Sema6c, B4galt6, Trpv2, Hjurp, Rgp1, Pofut1, Baz2b, Cpt1c, Cln3, Gpd2, Gpr149, Stoml1, Zyx, Ercc3, Pcdhb15, Sec61a2, Slc37a1, Srebf1, Mlip, Csmd2, Nudt13,
Slc12a3, Fam219b, Lin28b, Adamts17, Jmjd4, Stxbp2, Il27ra, Dzip1, Kcnu1, Pcyox1l, Ern1, Sarm1, Fubp1, Fyb2, Sfmbt2, Ocel1, Smarca2, Ehd4, Czib, Unc13b, Zfp90, Pcdhb18, Gpr101, Rhbdd1, Abcd1,
Parp8, Zdhhc20, Trpm2, Ltk, L3mbtl3, Morc4, Tbcb, Atl3, Arhgap11a, Pnma2, Sh3yl1, Fam3c, Ifnar1, Ppp1r3e, Copa, Cdkl2, Rusf1, Fam53c, Gdi1, Sytl2, Slc52a2, Wdr11, Bscl2, Fat1, Trub2,
Enpp1, Terb1, Dpysl4, Pgd, Grid2, Mro, Nek7, Slc6a15, Fbxo44, Grhpr, Ralgps1, Tro, Prrg3, Crebzf, Dok7, Pmm2, Slc43a2, Myo16, Rcan3, Rcc1l, Col6a3, Zscan18, Maged1, Stx17, Hhip,
Ulk1, Syde2, Uros, Pcgf2, Stimate, Abca1, Polr3a, Wdfy3, Igf1r, Zc3hav1, Higd2a, Tctn3, Sned1, Gpaa1, Dis3l, Cd200, Phf20, Serac1, Echdc2, Tm7sf2, Armcx5, Samd12, Tnks, Fnbp4, Atp6ap1,
Rrm2b, Prdm11, Hes6, Haus5, Nol3, Thsd1, Cryz, Glyctk, Dusp23, Lysmd1, Tmem150a, Vwa5b2, Kif7, Yipf2, Asb1, Cuedc1, Atad2b, Slc25a36, Lcp1, Trmt2b, Tcerg1, Poglut2, Acox3, Tnfrsf13c, Hip1r,
Cdh18, Rdx, Atg16l2, Kcng1, Larp1, Fkbp14, Zfas1, Cbx8, Usp13, Lman2l, Enpp3, Slc66a1, Dync1i2, Spata1, Slc22a17, Col9a2, Macrod1, Ccdc9b, Nceh1, Sap130, Gpatch2, Rnaseh2c, Pld6, Prepl, Pcdhb2,
Nsun7, Kmt2c, Med12, Cast, Armh4, Dync1h1, Gan, Arpc1b, Sccpdh, Camsap3, Smim24, Zswim1, Rrp15, Greb1l, Col6a2, Agbl5, Msi1, Inpp1, Npat, Tmem154, Ahrr, Ogfod1, Ctc1, P2rx7, Igsf3,
Dido1, Smoc1, Wiz, Chkb, Taok3, Ppp1r13l, Taf2, Ahi1, Zfp30, Fgfr4, Kif16b, Isl1, Luc7l3, Taf4b, Ldb3, Marcks, Uimc1, Aloxe3, Prickle2, Fpgs, Xpo5, Galns, Letm2, Dus3l, Grn,
Rbm28, Prrc1, Uckl1, Dgkq, Anapc5, H2ac19, Tgfb1i1, Arsb, Sulf2, Hdac1, Vps37d, Sgcb, Htra2, Plekha2, Slc9a9, Pcdhb19, Cul7, Calcrl, Rgs19, Armcx6, Hcn3, Ap5b1, Rab32, Ano1, Sass6,
Cep135, Zfta, Atn1, Actr5, Ankrd44, Polr3b, N4bp2, Son, Ptp4a3, Glb1, Man2b1, Rmdn2, Pfkl, Gfpt2, Prkdc, Dpp6, Trpc7, Has1, Dgke, Srsf6, Rnpep, Col16a1, Ache, Bmi1, Qsox1,
Tmem87b, Creb3l2, Capns1, Tex261, Dock9, Rab21, Kcnq4, Apaf1, Wdr91, Itk, Pdgfra, Tmem91, Klhl14, Hnrnph2, Map3k7, Cc2d2a, Clip3, Npy1r, Mdc1, Fyco1, Ttc13, Stat1, Brinp3, Hmgn3, Cdh10,
Mief2, Chd6, Plpp2, Tmed8, Faf1, Fsd1l, Ninj1, Tnnt2, Pcdhb16, Abca7, Cfap20dc, Prpsap1, Eri2, Mif4gd, Krt20, Clasp2, Cgas, Gdpgp1, Tlcd5, Ifnlr1, Tex9, Flot2, Caprin2, Mecr, Col5a3,
Piezo2, Mmab, Dpp7, Tal2, Grik4, Selenon, Ccdc116, Cacfd1, Glt8d1, Lrrn3, Ssr4, Kmt5b, Enah, Dusp15, Rhoj, Tmtc1, Gse1, Ksr1, Col9a3, Pdk1, Pcdhb22, Adnp, Skap2, Sh3bgrl, Antkmt,
Lama2, Xrcc5, Rimbp2, Meis1, Man1b1, Bub3, Sdr42e1, Mccc1, Pex10, Triqk, Gtf2a1, Arl5c, Rttn, Olig1, Cacna2d1, Ccdc71l, Ppfia2, Rbm11, Cd82, Plxna3, Otud7b, Dnajc18, Eya1, Ydjc, Acin1,
Dhrs1, Chit1, Slc75a1, Setd1b, Zan, Tnr, Fam3a, Dhtkd1, Mtfmt, Sh3glb1, Zranb2, Itgav, Mrap2, Csf2ra, Emid1, Grip1, Ammecr1, Hgsnat, Nipsnap2, Dlg5, Cdkl3, Tet2, Slc44a5, Pou6f2, Cep131,
Mutyh, Tmem98, Sema4d, Hyal2, Mvb12b, Sgsh, Ap4e1, Nfe2l3, Nop14, Htra3, Pxn, Col2a1, Gpr22, Mir22hg, Cacna1b, Dgka, Bbs1, Ammecr1l, Lpcat3, Chp2, Kmt2d, Ly6h, Ptpdc1, Fkbp15, Nln,
Kdm6b, Pfas, Acvr2a, Pik3r3, Mpdz, Rabac1, Wwp2, Acbd6, C1qtnf6, Pdgfc

Study: GSE78274
